Gene set: ACSM2A
Species: Homo sapiens
Database: Harmonizome dataset LINCS L1000 CMAP CRISPR Knockout Consensus Signatures
Description: acyl-CoA synthetase medium chain family member 2A (NCBI Entrez Gene Database, 123876)
Link: https://ncbi.nlm.nih.gov/gene/123876
Set type: gene perturbation
Association: gene-gene associations by differential expression of gene A following perturbation of gene B
Measurement: gene expression by L1000 assay

Increased expression (250):
LCN2, CYP1B1, SPOCK1, S100A8, VCAN, SC5D, PCP4, PLCB1, SMC1A, HS2ST1, VTCN1, LTF, CDC42EP3, MEIS2, ZBTB18, QPCT, GALNT3, INHBA, SORL1, S100A12, MEIS1, CAMP, PRKACB, CEMIP, LEF1,
ADAM9, ALOX5, FCN1, PTK2B, MGAM, PRUNE2, DNM1L, WASF1, S100A9, ABCC4, PRAME, PDGFC, KRT19, ACSL3, TMEM158, ACSL1, PLOD2, RERE, NTS, SERPINE2, RGS4, LXN, IPO13, MN1, CASP2,
GNPTAB, TPD52L1, RDH11, ENC1, TOP2B, TIMM9, PROM1, SNCA, DEPTOR, MAOA, IFT57, EGR1, MIOS, MBOAT7, PFKM, TLN1, ATP13A3, SERPINB2, OSBPL10, G6PD, EFR3A, TGFB1, CSGALNACT1, SIRPA, FADS1,
MAP7, PRKCI, FOLR3, ATP2B1, NOTCH2, PPP3CA, HBD, PIEZO1, RGS10, TESC, DDAH1, YME1L1, NXN, EVI2A, CD9, AP5M1, SQLE, NRGN, CEACAM8, SLC14A1, SSX2IP, GALNT14, PDE10A, FABP6, HMGN4,
NFE2, ORC4, MYB, SERINC5, DGKZ, KIAA0513, CYBB, USP3, NPY, CTSZ, SHROOM2, PDP1, OSBPL8, LYL1, RCBTB1, RPS6KC1, KCNJ15, NEO1, BGN, CDH6, PGLYRP1, RPS4Y1, TBC1D9, NOX4, ADCY1,
DEFA4, RNF6, GNAS, SLC11A1, F5, ZNF467, H1-2, APMAP, EFHD2, KDELR3, STEAP1, TGM2, P3H2, HIRA, RTN3, TRAPPC3, SMURF2, FXYD2, SH3TC1, TPSAB1, CD37, EPCAM, CEL, PALM, NUSAP1,
ACTR2, APBA2, COL9A2, MAP3K5, ANXA3, NTM, PHIP, AP3M2, TLK2, RAD23B, MICU2, KRT7, SLC7A7, ANKRD36, EML3, ELOVL6, TIMM22, EMX2, ACAN, SRP54, NYNRIN, NAV3, SLC1A1, HGSNAT, TVP23B,
TAGLN3, CCDC92, LIMD2, WLS, KLHL24, PANK2, UPK1B, ITGAE, FARP1, TAF15, ST18, STK39, HOXB6, FBXL7, PRKCB, CROCCP2, THBS2, MAGEB2, ATP2A3, NPM3, ATXN10, ZNF329, ADD3, NRXN2, LSS,
DHRS2, PEG10, NMU, CFP, BTF3P11, EFHC2, SMG7, FBXL5, RTN1, MSLN, FAM111A, PERP, SULF1, CLIP3, DMXL2, GCA, H2BC12, ZDHHC6, TMEM243, SSB, GATA2, CD46, MLF1, PAN2, HDDC2,
KDM3B, SERP1, ACO1, SUCO, ZNF544, PXN, DUSP2, BPI, MUC1, MNS1, HMGB2, ARID1A, BUB1B, COL10A1, ARRB2, FAM117A, H2BC5, ELN, PARP8, RAPSN, COBLL1, LPGAT1, RAD21, ARMCX1, CCNB2

Decreased expression (250):
IFI27, CXCL14, CA2, DNAJA3, ISG15, FCGBP, ADIRF, IFI44L, IFIT1, MT1E, MX1, HPGD, SELENOP, COL3A1, A2M, IFITM1, LGALS13, AQP1, ENPP2, RNASE1, SLC26A3, SCGB2A2, ABCA8, NTRK2, IFIT3,
FABP5, LSM5, XPO7, ADH1C, SPINK5, EIF1AY, ZG16, GPM6B, RCAN1, DSG1, KLF4, CLCA4, FRZB, CFH, KRT1, OASL, NES, SLC39A14, LAPTM4B, AKR1B10, CLU, ADH1B, LY6D, FGF13, MCAM,
TSPAN3, TSPAN8, CXCL12, TPD52, ABCG2, CRABP1, CALML3, MS4A12, SLC16A1, PTPRZ1, TPBG, COL15A1, CXCL2, KRT5, FABP4, DAXX, THBD, HSPB8, MTUS1, MMP1, GSN, C1QA, SERPINB4, RAPGEF5, CLCA1,
NRN1, PCSK6, SPARCL1, SPINK1, IL32, MSX1, CAV1, FABP1, MT1F, MXI1, BEX3, OAS1, EGLN3, C1S, LCP1, ELL2, BST2, CYP4B1, SELE, TENT5A, PDLIM1, CRK, HSD17B2, ACTB, MMP3,
ZNF395, P2RY14, OLFML2A, CH25H, CEACAM5, PRDX2, NID1, PI3, IFI6, CHP1, MT1X, DEFB4A, FGFR1, RBMS1, MT1H, EFHD1, PSMB8, CALML5, CLEC3B, S100A7, HSPA2, STOM, CXCL10, EDNRB, CYB5A,
PLS3, WDR1, RSAD2, KCNJ2, LGALS3BP, CXCR4, S100A2, TFPI, PLVAP, PADI2, TGFBR3, CNN3, RGCC, TNFSF10, DEFB1, CX3CL1, TMEM176B, LAMP3, CD59, UGT2B17, FXYD3, TMEM45A, JPT1, AHCYL2, PSMA7,
DMD, SEMA6A, ADRA2A, CD93, TUBB2B, KRT2, HERC5, AQP8, FMO5, ANOS1, S100A10, ADORA2B, RGS5, AZGP1, PLP1, KRT14, DDX60, EGR2, BDH2, HSPD1, RASSF2, OAS2, CXCL13, CAV2, TWIST1,
SERPINB5, GJA1, MT1G, ITIH5, MT1HL1, HLA-B, SLAMF7, PER2, INHBB, PCSK5, EIF4EBP1, ITM2A, HILPDA, CEACAM7, PPA1, CPM, OPHN1, SPINK4, TOX3, EEF1A2, STK10, PGAM1, TAGLN2, OGN, DUSP3,
GBP1, SERF2, MT2A, DHRS11, CHN1, LYPD3, NDRG2, DSG3, COL14A1, CHP2, CD53, HNMT, TUBB2A, PDGFD, IFI44, TYRP1, ADAMTS5, HMBOX1, PPIC, MKNK1, SPRR1B, KCTD9, KRT6B, SET, IL13RA2,
MX2, MEP1A, ERAP1, RNASET2, MYBPC1, EPB41L3, S100B, SDC4, HEPH, ARL14, RUNX3, SOX9, DNASE1L3, MT1M, DIO2, RPN2, PLPP1, RRAD, CDH5, KDM5D, MKNK2, OAS3, MAF, MMP10, FLT1
